Gene set: LJP006 MCF10A 3H-selumetinib-0.12
Species: Homo sapiens
Database: Enrichr library LINCS L1000 Chem Pert
Set type: genes differentially expressed after treatment with a drug or compound
Resource: https://clue.io/

Up-regulated or higher (44):
ABHD4, ASRGL1, BCHE, CD99, CILP, CLU, CRABP1, CRABP2, CXCL14, CXCL5, EEF1A2, EPHX1, GJA1, GLUL, GPRC5B, H1-10, H1-2, HOMER3, HOXC6, HSPB8, ID2, JUN, MFAP2, MSX1, MTUS1,
NMU, NSG1, NUPR1, PALMD, PIR, PROM1, RAB25, REG1B, REG3A, RGS2, RRAGD, SLC7A7, SNCAIP, SOX4, TNNC1, TSC22D3, TYMP, VTCN1, ZBTB18

Down-regulated or lower (84):
- ACTN1 (actinin alpha 1)
- ANKRD36B (ankyrin repeat domain 36B)
- ARHGEF2 (Rho/Rac guanine nucleotide exchange factor 2)
- AZGP1 (alpha-2-glycoprotein 1, zinc-binding)
- BMP2 (bone morphogenetic protein 2)
- CAMK2N1 (calcium/calmodulin dependent protein kinase II inhibitor 1)
- CCL20 (C-C motif chemokine ligand 20)
- CCN1 (cellular communication network factor 1)
- CCND1 (cyclin D1)
- CD9 (CD9 molecule)
- CDC42EP3 (CDC42 effector protein 3)
- CEACAM6 (CEA cell adhesion molecule 6)
- CEACAM8 (CEA cell adhesion molecule 8)
- CLC (Charcot-Leyden crystal galectin)
- CRISP3 (cysteine rich secretory protein 3)
- CXCL11 (C-X-C motif chemokine ligand 11)
- DEFA4 (defensin alpha 4)
- DNAJC12 (DnaJ heat shock protein family (Hsp40) member C12)
- DUSP4 (dual specificity phosphatase 4)
- DUSP5 (dual specificity phosphatase 5)
- DUSP6 (dual specificity phosphatase 6)
- EGR1 (early growth response 1)
- EGR2 (early growth response 2)
- EGR3 (early growth response 3)
- EMP1 (epithelial membrane protein 1)
- ENC1 (ectodermal-neural cortex 1)
- EPHA2 (EPH receptor A2)
- EREG (epiregulin)
- ETV5 (ETS variant transcription factor 5)
- F2RL1 (F2R like trypsin receptor 1)
- FOSL1 (FOS like 1, AP-1 transcription factor subunit)
- FZD5 (frizzled class receptor 5)
- GALNT7 (polypeptide N-acetylgalactosaminyltransferase 7)
- GEM (GTP binding protein overexpressed in skeletal muscle)
- GSAP (gamma-secretase activating protein)
- HBEGF (heparin binding EGF like growth factor)
- HES1 (hes family bHLH transcription factor 1)
- HK2 (hexokinase 2)
- HMGA2 (high mobility group AT-hook 2)
- IER3 (immediate early response 3)
- IGHM (immunoglobulin heavy constant mu)
- ITGA3 (integrin subunit alpha 3)
- ITGA6 (integrin subunit alpha 6)
- JAG1 (jagged canonical Notch ligand 1)
- LDLR (low density lipoprotein receptor)
- LGALS3BP (galectin 3 binding protein)
- LIF (LIF interleukin 6 family cytokine)
- LTF (lactotransferrin)
- LXN (latexin)
- LY75 (lymphocyte antigen 75)
- MAFF (MAF bZIP transcription factor F)
- MYC (MYC proto-oncogene, bHLH transcription factor)
- NET1 (neuroepithelial cell transforming 1)
- NOP56 (NOP56 ribonucleoprotein)
- NR4A2 (nuclear receptor subfamily 4 group A member 2)
- NT5E (5'-nucleotidase ecto)
- OSBPL10 (oxysterol binding protein like 10)
- PHLDA1 (pleckstrin homology like domain family A member 1)
- PHLDA2 (pleckstrin homology like domain family A member 2)
- PLAT (plasminogen activator, tissue type)
- PRG2 (proteoglycan 2, pro eosinophil major basic protein)
- RNASE4 (ribonuclease A family member 4)
- RNF128 (ring finger protein 128)
- SATB1 (SATB homeobox 1)
- SDC4 (syndecan 4)
- SH2B3 (SH2B adaptor protein 3)
- SLC20A1 (solute carrier family 20 member 1)
- SLCO4A1 (solute carrier organic anion transporter family member 4A1)
- SMAD3 (SMAD family member 3)
- SMURF2 (SMAD specific E3 ubiquitin protein ligase 2)
- SNAP25 (synaptosome associated protein 25)
- SOX9 (SRY-box transcription factor 9)
- SPRED2 (sprouty related EVH1 domain containing 2)
- SPRY2 (sprouty RTK signaling antagonist 2)
- SPRY4 (sprouty RTK signaling antagonist 4)
- STX1A (syntaxin 1A)
- TCIM (transcriptional and immune response regulator)
- TGFA (transforming growth factor alpha)
- TGFBR2 (transforming growth factor beta receptor 2)
- TNC (tenascin C)
- TRIB2 (tribbles pseudokinase 2)
- UAP1 (UDP-N-acetylglucosamine pyrophosphorylase 1)
- VEGFA (vascular endothelial growth factor A)
- WEE1 (WEE1 G2 checkpoint kinase)
